# SUCLG2

Organism: Homo sapiens
Source: Harmonizome dataset LINCS L1000 CMAP CRISPR Knockout Consensus Signatures
Set type: gene perturbation
Association: gene-gene associations by differential expression of gene A following perturbation of gene B
Measurement: gene expression by L1000 assay

succinate-CoA ligase, GDP-forming, beta subunit. This gene encodes a GTP-specific beta subunit of succinyl-CoA synthetase. Succinyl-CoA synthetase catalyzes the reversible reaction involving the formation of succinyl-CoA and succinate. Alternate splicing results in multiple transcript variants. Pseudogenes of this gene are found on chromosomes 5 and 12. [provided by RefSeq, Apr 2010] (NCBI Entrez Gene Database, 8801)

Increased expression (249):
CCP110, MAP7, FGFR3, KAZN, NFKBIE, SLC38A1, ACOT9, DDAH1, TXNDC9, KRAS, ASCL1, TICAM1, HS2ST1, NINJ2, DNAJC12, CHKB, KRT7, LGALS1, ZBTB18, S100P, ENPP1, EFHD1, AKR7A2, BEX3, RAMP1,
LIMCH1, TUBA4A, ARHGEF40, XYLT1, YEATS4, ABHD4, PLLP, S100A12, MAGEA3, MBL2, TIMM17B, CYP4B1, FPR1, CEP15, PPIF, CD302, CCDC85B, SPINK2, STAG2, BASP1, DNAJC6, TCEAL9, CNPY3, DGKZ, TNFAIP6,
PCSK1N, ZBTB16, ABCA2, CHI3L1, PFN1, CRISPLD2, ITM2A, YTHDF1, PPM1H, NPTXR, PFN2, MFAP3L, FBLN5, SLCO3A1, SLC39A8, BRD2, PTP4A2, CPS1, GALC, CACNA2D2, ZNF91, ARHGAP29, NFATC3, FAM216A, PDLIM2,
PIR, SPAG16, SF3A2, CLU, ESR1, SKAP2, LY75, BRINP1, BRD4, MSLN, SCAND1, AHSG, CLEC11A, MAPKAPK5, SAXO6, QPCT, LOC283683, PDZD8, PROM1, NXT2, TFAM, COL18A1, BEX1, NEBL, FCER1A,
CLCN4, CXADR, MYL1, CXCL14, BGN, PADI2, RAB31, GCA, CRYM, ABHD17A, CEBPA, SYT1, HAMP, NAP1L3, CNOT7, COPS7A, RPA3, MED14, SLC75A1, SLC27A2, NHS, GPSM2, ID1, PITX3, MARCKSL1,
RP2, HOPX, POLR2E, KHSRP, NUAK1, MYO6, BTBD1, ANK3, ADIRF, TMT1A, NR1D2, MAGEA12, PNMA8A, SUB1, ACTN4, PLBD1, PNMA2, SKP2, MPHOSPH9, HMGB1, STAT3, ELN, ABHD6, APOA2, ENO3,
GLDC, CHST12, CLDN4, VARS1, RLIG1, MB, NXPE3, CLDN3, ENPP4, FTSJ1, BCAS1, C4BPB, NNMT, LPCAT1, AKAP7, TTLL7, ABCD3, RBM3, TSPAN4, DEFA4, AGTPBP1, PIK3R1, CAMKK2, PKM, CDKN2C,
ADAM8, MYBL1, METRN, ADAT1, SYNJ2, ZNF329, DYNLL1, RAP2A, TYRP1, LIN7A, PRKACB, AGRN, VAMP1, PID1, EVI5, CLGN, PRSS21, ZNF12, GPM6B, MT1M, ZDHHC11, OLFM1, DPYSL2, DIPK1A, DLK1,
GSTM3, PPM1B, FCN1, GALNT1, COL9A2, HMGN5, PRR5L, OLFM4, APBA2, EREG, HPCAL1, PRKCZ, MYLIP, POLR2L, SLC6A1, FGFR2, FGL1, KRR1, PPP2R5E, LOXL1, DUSP10, VPS35, HGF, MIOS, IMPACT,
CDC7, COMP, NKX2-1, CST3, SGPP1, AGPAT5, NPDC1, SLC37A4, FBXO2, GAMT, RAB33A, DVL1, ASGR1, NAA15, CRISP3, RAD51AP1, MCUR1, NFIB, CES1, NSDHL, LTBP4, GOLGA7, CADM1, CTSW

Decreased expression (250):
NUSAP1, AKAP12, CA2, IFI16, ADI1, CEACAM1, LXN, CA12, ADM, XIC, MDK, SCD5, TRIM22, CFI, S100A10, POSTN, LAMA4, MMP12, COLEC12, LGALS4, MYOF, PCNA, SLC4A4, SLC16A1, ITGA6,
LEF1, EIF5A, EGR3, CAV2, PALMD, IGFBP5, AHNAK, COL15A1, GJA1, ALDH1A3, CHST15, GRB14, COL1A2, APOLD1, CLEC2B, TNFSF10, ATP2B4, SORBS1, HOXB2, PLOD2, MME, IFI27, HMGB2, EFEMP1, STOM,
GBP2, CRYBG1, CANX, ITIH5, FIS1, DPP4, PFKP, UBE2H, ACLY, DBN1, BNC2, MYO1B, PTP4A3, PI3, MX1, ITGB3, IVNS1ABP, SOX11, SPRR3, EZR, UFC1, RARRES1, CALB1, RBM5, OPHN1,
LRRN3, TM4SF1, KLK10, NR4A2, SPRR2B, TSPAN8, HLA-DRA, CNOT4, ELL2, ROBO1, LIF, ITGA5, PHLDA2, HOXB7, SPRR1B, ALDH1A1, CENPE, AHNAK2, EMC7, CD200, LPAR6, ZHX2, CDCA4, TRAF3IP2, EGR1,
HOXB6, CDKN1A, HNRNPAB, PTBP3, FMOD, IKBKE, STK10, MTUS1, SCD, ANGPT2, FRMD4B, SPRR1A, CELSR1, LRP4, MKNK1, PBX3, HLA-DRB1, DNTT, AUH, TNC, PCLAF, LOX, PRKAR2B, MYO1C, TRIP12,
PLS1, MCL1, FOXO1, CD53, HSPA6, RND3, FXYD5, SERINC5, STEAP1, LAMC2, ZNF395, DEPP1, NT5E, ASNS, ARPP19, MEIS2, SYNE3, PHF11, MGP, NELL1, TAC1, XBP1, MOB4, TIMM9, TMEM140,
PTHLH, PLA2G2A, SLC12A2, PRKCA, RALB, SPTBN1, GOLM1, RANBP2, PTPRN2, OGA, FABP4, DHDDS, AK4, BSG, TMPRSS11E, GANAB, MXI1, GOLT1B, ADIPOQ, KANK1, NELL2, IFI6, FOXD1, TYMS, TPX2,
TCF4, PLXNA2, SMTN, NID2, FGFBP1, PSD4, VEGFC, SYNPO, HBP1, RCBTB2, LPXN, REG3A, BACH2, DDX17, RREB1, AKR1B10, SNCAIP, KDELR3, LAMA3, PRDX2, KLK7, DEFB4A, INHBB, HIGD2A, SLC2A1,
HLA-DPA1, COX7A1, FXYD3, CLTB, WFS1, FHIT, PARD3, THSD7A, IGFBP6, VSIG4, PCK1, EIF3H, CCL20, P2RY14, RARS1, ASAP1, GPX2, TCTN2, UTRN, ECM1, SERPINB2, PMAIP1, GASK1B, EHBP1, ID3,
TRPV2, DSC2, YWHAZ, YAP1, ADAM28, LGALS3BP, GYPC, MYH10, UBE3B, CD36, CENPF, SERPINB1, ATP6V1H, FN1, SAMD9, PARP12, SVIL, ISG20, RBMS1, GSDMB, GIMAP4, PLIN1, CYP17A1, HEY1, F12

Link: https://ncbi.nlm.nih.gov/gene/8801
